# methyldopate-7360

Organism: Homo sapiens
Source: Harmonizome dataset CMAP Signatures of Differentially Expressed Genes for Small Molecules
Set type: small molecule perturbation
Association: gene-small molecule associations by differential expression of gene following small molecule perturbation
Measurement: gene expression by microarray

Increased expression (99):
ERAP1, MAP4, NCKIPSD, CLCN5, ZNF37BP, FGF2, TENT5C, NF2, VPS13D, CLEC11A, SFI1, S100A9, HBS1L, SPACA9, CLCN7, CORO7, KALRN, STMN1, SHOX2, RCN1, ANGEL2, NHERF2, RAB11B, ELOVL5, PARD6A,
PPARD, FAM149B1, RGS12, CD6, PRSS53, CIDEB, RECQL5, AAGAB, FRK, VDR, SH3BP2, NF1, ZCCHC24, PKD1, VN1R1, MARK4, DYRK3, ZNF442, SLC27A6, SSPN, MYOF, CCP110, ARHGAP33, DSCAM, TRIM3,
DHX35, TTLL3, FLJ21369, MED16, CACNA1H, MAP3K9, ZNF747, TFPI2, ITGB4, SPRR1A, LINC03124, UBE2I, NAG18, ATG2A, ZSCAN32, TNK1, MAP2K5, HIPK2, NME5, FAM120C, GOLGA2, PHF3, GH1, FLT3LG, HOMER3,
PCSK6, ALS2CL, PTPRS, HFE, JADE2, MAP1A, DSC3, COX4I1, FOXI1, DNMT3A, PLCB3, PRDX2, FADS2, TLE1, ACTG2, LPAR4, ARVCF, RPS2, BCAM, HMGA1, MICAL1, GPR107, IL1RN, DCTN1

Decreased expression (98):
- ADAP2 (ArfGAP with dual PH domains 2)
- ALDH3A1 (aldehyde dehydrogenase 3 family member A1)
- ATG16L1 (autophagy related 16 like 1)
- ATXN2 (ataxin 2)
- BAHCC1 (BAH domain and coiled-coil containing 1)
- BICRA (BRD4 interacting chromatin remodeling complex associated protein)
- CCDC186 (coiled-coil domain containing 186)
- CCT6B (chaperonin containing TCP1 subunit 6B)
- CD82 (CD82 molecule)
- CDKL3 (cyclin dependent kinase like 3)
- CLCF1 (cardiotrophin like cytokine factor 1)
- CLSTN2 (calsyntenin 2)
- COL9A2 (collagen type IX alpha 2 chain)
- COMMD10 (COMM domain containing 10)
- CPED1 (cadherin like and PC-esterase domain containing 1)
- CST6 (cystatin E/M)
- DGCR11 (DiGeorge syndrome critical region gene 11)
- DMTN (dematin actin binding protein)
- DNAJA4 (DnaJ heat shock protein family (Hsp40) member A4)
- DUSP13B (dual specificity phosphatase 13B)
- DVL1 (dishevelled segment polarity protein 1)
- DYSF (dysferlin)
- EFNA3 (ephrin A3)
- ELOVL4 (ELOVL fatty acid elongase 4)
- EMID1 (EMI domain containing 1)
- FAM50B (family with sequence similarity 50 member B)
- FBXW7 (F-box and WD repeat domain containing 7)
- FRMPD1 (FERM and PDZ domain containing 1)
- GBP2 (guanylate binding protein 2)
- GLB1L2 (galactosidase beta 1 like 2)
- GPATCH2L (G-patch domain containing 2 like)
- GRTP1 (growth hormone regulated TBC protein 1)
- GSTCD (glutathione S-transferase C-terminal domain containing)
- GSTT1 (glutathione S-transferase theta 1)
- H2BC10 (H2B clustered histone 10)
- H2BC7 (H2B clustered histone 7)
- H4C1 (H4 clustered histone 1)
- H4C4 (H4 clustered histone 4)
- HAND1 (heart and neural crest derivatives expressed 1)
- HDAC4 (histone deacetylase 4)
- HERC6 (HECT and RLD domain containing E3 ubiquitin protein ligase family member 6)
- HOXC10 (homeobox C10)
- IDI2-AS1 (IDI2 antisense RNA 1)
- IFI6 (interferon alpha inducible protein 6)
- IPO8 (importin 8)
- ITGA3 (integrin subunit alpha 3)
- KLF7 (KLF transcription factor 7)
- KLHL25 (kelch like family member 25)
- LAMB3 (laminin subunit beta 3)
- LMO2 (LIM domain only 2)
- LRRC49 (leucine rich repeat containing 49)
- MACF1 (microtubule actin crosslinking factor 1)
- NEAT1 (nuclear paraspeckle assembly transcript 1)
- NEK11 (NIMA related kinase 11)
- NPR3 (natriuretic peptide receptor 3)
- PELI1 (pellino E3 ubiquitin protein ligase 1)
- PGPEP1 (pyroglutamyl-peptidase I)
- PLEKHM2 (pleckstrin homology and RUN domain containing M2)
- PLTP (phospholipid transfer protein)
- POLR3D (RNA polymerase III subunit D)
- POM121 (POM121 transmembrane nucleoporin)
- PROCR (protein C receptor)
- PYCR3 (pyrroline-5-carboxylate reductase 3)
- RAB11FIP5 (RAB11 family interacting protein 5)
- RAB3A (RAB3A, member RAS oncogene family)
- RAMP1 (receptor activity modifying protein 1)
- RPH3AL (rabphilin 3A like (without C2 domains))
- RPL7A (ribosomal protein L7a)
- SCHIP1 (schwannomin interacting protein 1)
- SLC12A9 (solute carrier family 12 member 9)
- SLC67A1-AS (SLC67A1 antisense RNA)
- SPAG4 (sperm associated antigen 4)
- STEEP1 (STING1 ER exit protein 1)
- SYCP2 (synaptonemal complex protein 2)
- TESK1 (testis associated actin remodelling kinase 1)
- TFAP4 (transcription factor AP-4)
- TMEM209 (transmembrane protein 209)
- TMEM268 (transmembrane protein 268)
- TMEM51 (transmembrane protein 51)
- TRAIP (TRAF interacting protein)
- TRAPPC14 (trafficking protein particle complex subunit 14)
- TRIM25 (tripartite motif containing 25)
- TTPAL (alpha tocopherol transfer protein like)
- TUBGCP5 (tubulin gamma complex component 5)
- UBOX5 (U-box domain containing 5)
- VASH1 (vasohibin 1)
- VAV1 (vav guanine nucleotide exchange factor 1)
- VCPIP1 (valosin containing protein interacting protein 1)
- WDR4 (WDR4 tRNA N7-guanosine methyltransferase non-catalytic subunit)
- WDR62 (WD repeat domain 62)
- WDR76 (WD repeat domain 76)
- XKR8 (XK related 8)
- ZCWPW1 (zinc finger CW-type and PWWP domain containing 1)
- ZFP30 (ZFP30 zinc finger protein)
- ZNF205 (zinc finger protein 205)
- ZNF41 (zinc finger protein 41)
- ZNF506 (zinc finger protein 506)
- ZNF552 (zinc finger protein 552)
